# LJP006 HS578T 3H-AZD-8055-10

Organism: Homo sapiens
Source: Enrichr library LINCS L1000 Chem Pert
Set type: genes differentially expressed after treatment with a drug or compound
Resource: https://clue.io/

Up-regulated or higher (44):
- ADAMDEC1 (ADAM like decysin 1)
- ADAMTS1 (ADAM metallopeptidase with thrombospondin type 1 motif 1)
- ADAMTS5 (ADAM metallopeptidase with thrombospondin type 1 motif 5)
- ARID5B (AT-rich interaction domain 5B)
- ATRX (ATRX chromatin remodeler)
- BRCA1 (BRCA1 DNA repair associated)
- CBLB (Cbl proto-oncogene B)
- CDK19 (cyclin dependent kinase 19)
- CEBPD (CCAAT enhancer binding protein delta)
- CHI3L1 (chitinase 3 like 1)
- CXCL13 (C-X-C motif chemokine ligand 13)
- DDX3Y (DEAD-box helicase 3 Y-linked)
- DUSP6 (dual specificity phosphatase 6)
- EFNB2 (ephrin B2)
- EGR1 (early growth response 1)
- EIF1AY (eukaryotic translation initiation factor 1A Y-linked)
- FOSB (FosB proto-oncogene, AP-1 transcription factor subunit)
- FOXO4 (forkhead box O4)
- GADD45B (growth arrest and DNA damage inducible beta)
- GAS1 (growth arrest specific 1)
- GUSB (glucuronidase beta)
- HBP1 (HMG-box transcription factor 1)
- IER2 (immediate early response 2)
- JCHAIN (joining chain of multimeric IgA and IgM)
- JUNB (JunB proto-oncogene, AP-1 transcription factor subunit)
- KDM3A (lysine demethylase 3A)
- KDM5D (lysine demethylase 5D)
- KLF4 (KLF transcription factor 4)
- KRT14 (keratin 14)
- KRT17 (keratin 17)
- KRT6B (keratin 6B)
- KYNU (kynureninase)
- LMNA (lamin A/C)
- MEF2C (myocyte enhancer factor 2C)
- MKRN1 (makorin ring finger protein 1)
- MYO6 (myosin VI)
- MYOF (myoferlin)
- NEAT1 (nuclear paraspeckle assembly transcript 1)
- NRIP1 (nuclear receptor interacting protein 1)
- PLS1 (plastin 1)
- TCFL5 (transcription factor like 5)
- TCN1 (transcobalamin 1)
- TFPI (tissue factor pathway inhibitor)
- WASL (WASP like actin nucleation promoting factor)

Down-regulated or lower (39):
AFP, AGT, ALB, BEX4, CFB, CLEC11A, CRIP1, CRIP2, CYP4B1, DDIT4, EIF1AX, EPN2, FGFR2, G0S2, GOLT1B, HSPA1A, JPT1, LEF1, LSM5, MAT2A, MCTS1, MGP, MRPL42, NGRN, NREP,
NSG1, ORM1, PLCB1, PPP2R3C, PRDX2, REEP5, RRS1, SMC1A, SQLE, THBS1, TMEM204, TXNDC9, UBE2N, XIST
